Tofacitinib (citrate)_HT-29
Homo sapiens, Harmonizome dataset Tahoe Therapeutics Tahoe 100M Perturbation Atlas

Tofacitinib (citrate) perturbation in HT-29 cell line (Tahoe Therapeutics)

Set type: drug perturbation
Association: gene-drug perturbation associations by differential expression of gene following drug perturbation
Measurement: gene expression by RNA-seq

Increased expression (100):
FTH1 NDRG1 SLC12A2 VEGFA KRT18 LMO7 MYH14 ATP1B1 FAM13A SNTB1 BCL2L1 PLOD2 ERRFI1 BAIAP2L1 LOC102724023 RPS6 FRY SERPINA1 KRT20 PCED1B ESYT2 ABCC3 PITPNC1 TMEM45B DNM2
DSPP KRT19 SYNE2 FOXP1 SRRM2 ANXA11 TNS1 ST3GAL1 TJP2 PPARG CCSER1 DYNC2I1 CLMN MAML3 B4GALT5 BPTF CA12 CCNY SAMD12 PPARD TM4SF4 PRELID2 TBC1D8 RIN2 ARHGAP23
GNGT1 AFF1 KDM5B MYO5B FOS SEPTIN9 MAL2 P4HA1 RAD51B ZBTB20 CUX1 MGLL MYH9 ZMYND8 LIPH BACE2 SEMA4B ITPKC ROCK2 HSD17B2 LRP5 ECE1 ABCG1 SLK NECTIN2
CRABP2 RHPN2 MEIS2 PPL CDC42BPA LYZ IGF2BP2 TGFA ATP2B4 FA2H ZKSCAN1 CLIC5 PTPRK ABHD2 IFIT2 RBCK1 GNPDA1 ZHX2 NUPR1 SULF2 LIMCH1 CLMB KIF16B ZFHX3 PRKN

Decreased expression (100):
- HSP90B1 (heat shock protein 90 beta family member 1)
- HSPA5 (heat shock protein family A (Hsp70) member 5)
- UBC (ubiquitin C)
- RPL23 (ribosomal protein L23)
- PTMA (prothymosin alpha)
- PDIA4 (protein disulfide isomerase family A member 4)
- RPS27A (ribosomal protein S27a)
- FTL (ferritin light chain)
- EXT1 (exostosin glycosyltransferase 1)
- ADARB1 (adenosine deaminase RNA specific B1)
- HNRNPA2B1 (heterogeneous nuclear ribonucleoprotein A2/B1)
- TMSB10 (thymosin beta 10)
- DNAJC3 (DnaJ heat shock protein family (Hsp40) member C3)
- TXNRD1 (thioredoxin reductase 1)
- PCBP2 (poly(rC) binding protein 2)
- HSP90AB1 (heat shock protein 90 alpha family class B member 1)
- ACTN4 (actinin alpha 4)
- INTS6 (integrator complex subunit 6)
- CTNNA1 (catenin alpha 1)
- CD55 (CD55 molecule (Cromer blood group))
- ARL6IP1 (ARL6 interacting reticulophagy regulator 1)
- VCL (vinculin)
- TOP1 (DNA topoisomerase I)
- RPS19 (ribosomal protein S19)
- EEF2 (eukaryotic translation elongation factor 2)
- RBM39 (RNA binding motif protein 39)
- OGA (O-GlcNAcase)
- ZSWIM6 (zinc finger SWIM-type containing 6)
- PDIA3 (protein disulfide isomerase family A member 3)
- NPM1 (nucleophosmin 1)
- CANX (calnexin)
- RAD21 (RAD21 cohesin complex component)
- TAF1D (TATA-box binding protein associated factor, RNA polymerase I subunit D)
- MCL1 (MCL1 apoptosis regulator, BCL2 family member)
- RPLP2 (ribosomal protein lateral stalk subunit P2)
- CTNND1 (catenin delta 1)
- TPT1 (tumor protein, translationally-controlled 1)
- RPL18 (ribosomal protein L18)
- GAPDH (glyceraldehyde-3-phosphate dehydrogenase)
- IFRD1 (interferon related developmental regulator 1)
- RPS3 (ribosomal protein S3)
- ACTG1 (actin gamma 1)
- RPS5 (ribosomal protein S5)
- RPS24 (ribosomal protein S24)
- SQSTM1 (sequestosome 1)
- NAP1L1 (nucleosome assembly protein 1 like 1)
- SLC7A11 (solute carrier family 7 member 11)
- RPS8 (ribosomal protein S8)
- CALR (calreticulin)
- COG5 (component of oligomeric golgi complex 5)
- RPS12 (ribosomal protein S12)
- MBNL1 (muscleblind like splicing regulator 1)
- RPS21 (ribosomal protein S21)
- ANXA2 (annexin A2)
- GCNT3 (glucosaminyl (N-acetyl) transferase 3, mucin type)
- GLS2 (glutaminase 2)
- RPS11 (ribosomal protein S11)
- HYOU1 (hypoxia up-regulated 1)
- PAN3 (poly(A) specific ribonuclease subunit PAN3)
- TJP1 (tight junction protein 1)
- RPL9 (ribosomal protein L9)
- RHEB (Ras homolog, mTORC1 binding)
- PRRC2C (proline rich coiled-coil 2C)
- RPS16 (ribosomal protein S16)
- RPLP1 (ribosomal protein lateral stalk subunit P1)
- DSCAM (DS cell adhesion molecule)
- RPL5 (ribosomal protein L5)
- ATAD2 (ATPase family AAA domain containing 2)
- ZMYM2 (zinc finger MYM-type containing 2)
- SPAG9 (sperm associated antigen 9)
- RPL28 (ribosomal protein L28)
- GPRC5A (G protein-coupled receptor class C group 5 member A)
- EIF4G2 (eukaryotic translation initiation factor 4 gamma 2)
- PABPC1 (poly(A) binding protein cytoplasmic 1)
- KMT2C (lysine methyltransferase 2C)
- VMP1 (vacuole membrane protein 1)
- RPL27A (ribosomal protein L27a)
- DIAPH3 (diaphanous related formin 3)
- TRA2A (transformer 2 alpha homolog)
- ENO1 (enolase 1)
- ARIH1 (ariadne RBR E3 ubiquitin protein ligase 1)
- EIF1 (eukaryotic translation initiation factor 1)
- APLP2 (amyloid beta precursor like protein 2)
- HERPUD1 (homocysteine inducible ER protein with ubiquitin like domain 1)
- SFPQ (splicing factor proline and glutamine rich)
- TM9SF3 (transmembrane 9 superfamily member 3)
- RPS13 (ribosomal protein S13)
- MKLN1 (muskelin 1)
- HNRNPH1 (heterogeneous nuclear ribonucleoprotein H1)
- RPL19 (ribosomal protein L19)
- ZNF207 (zinc finger protein 207)
- ANKRD12 (ankyrin repeat domain 12)
- TES (testin LIM domain protein)
- MBNL2 (muscleblind like splicing regulator 2)
- PDZD8 (PDZ domain containing 8)
- RPL12 (ribosomal protein L12)
- EIF3H (eukaryotic translation initiation factor 3 subunit H)
- RPL37A (ribosomal protein L37a)
- SDCBP (syndecan binding protein)
- NAMPT (nicotinamide phosphoribosyltransferase)
